# Debio-1347

Organism: Homo sapiens
Source: Harmonizome dataset DeepCoverMOA Drug Mechanisms of Action
Set type: drug perturbation
Association: gene-small molecule associations by differential expression of gene following small molecule perturbation
Measurement: protein expression by mass spectrometry

High expression (99):
AZGP1 TP53 TP53I3 DNAH6 MDM2 SMTN SULF2 FAS POLH LAMC2 WNT10B KMT2B CDKN1A PHLDA3 HECW2 RASSF3 E2F7 RRN3 CAPRIN2 DDB2 CPA4 TGM2 NGFR MGLL SERPINB5
PPM1D PLEKHB1 CCND1 LAMA3 RINL TP73 DUSP4 LAMB3 CD82 MT-CO1 SERPINE1 NUDT14 STK17A UPP1 SLC12A4 DGKA CCND3 NRP1 TROAP TNS1 PTPDC1 FHL2 FOSL2 FDXR IGFBP6
IKBIP TMEM40 PLD6 PLIN2 PRKD3 SLC39A3 CDCA5 RAB27B FSTL3 SGO1 TNFSF9 VAMP4 PAAF1 SFN LRR1 SYTL3 EPN3 RAET1G ITPKA RRM2 DUOX1 APOBEC3C TNFRSF10B ANLN TIMP1
C18orf32 NR4A2 RFNG INAVA ANKRD2 COQ8A CRYBG2 DUSP5 CKAP2 ZBTB5 INPP5J RBM4B PSTPIP2 FOXM1 CKAP2L B3GNT3 MAPKBP1 P2RX4 ATXN7L2 FKBP1A LRRCC1 PLAU MORC4 SGSH

Low expression (100):
ODC1, RPS19BP1, EREG, WDR46, UTP11, CYP1A1, ZNF770, TIGD5, NOP53, RPF1, BMPR2, NSA2, RRP36, FCF1, SURF6, CBX6, UTP14A, DCAF13, UTP6, CCDC59, NOL7, RPL7L1, SLX9, ADGRF1, SCD,
KMT2C, RSL1D1, STC2, PDCD11, SLC38A2, ZCCHC9, DDX56, CDC6, ZFHX4, RGN, PCMTD1, ZNF580, DDX24, SMIM19, VGF, TSSC4, G2E3, MIDN, AZIN1, ANKRD36C, DERPC, POLR1D, DYNLT2B, GNL3, SLC35F3,
DNTTIP2, E2F2, ATF6B, PNO1, DDX52, NECTIN3, FAAP24, ZKSCAN2, DDX27, KMT5A, CCDC137, ANKRD13D, WDR74, CDT1, ORC1, PDE4B, NOP16, DDX49, DUSP6, ZNF276, RIOK2, RBM19, BYSL, HOXA7, WSB1,
CEP70, ZRANB1, RBM34, AMD1, RHOBTB3, ANKRD52, RPL22L1, UTP20, ZNF431, FDFT1, PTMA, ZNF302, ZNF354A, SRFBP1, TSPYL1, FBXL17, KCNAB2, SMAD3, NIFK, BMS1, DDX54, EBNA1BP2, SYT1, FSAF1, EYS

Link: https://pubchem.ncbi.nlm.nih.gov/compound/66555680
